Organism: Homo sapiens
Source: Enrichr library LINCS L1000 Chem Pert
Set type: genes differentially expressed after treatment with a drug or compound
Resource: https://clue.io/

Up-regulated or higher (20):
ACO2 ADH5 ARHGEF4 ARID4B CCND2 CYP2W1 ISL1 LSM14A MARS1 NPHP4 NPHS2 ZNF33B ZNF787 ZNF79 ZNHIT3 ZNHIT6 ZSCAN12 ZSCAN16 ZYX ZZEF1

Down-regulated or lower (16):
ABHD4, AMBN, C2CD2, CASP1, CHD3, CIZ1, CTBS, DAXX, DSP, ELK4, GH1, PIN1, PWP1, RNMT, SPDL1, ZNF821

Set: CPC006 MCF7 24H-flutamide-28.96
